Set: fulvestrant-7539
Species: Homo sapiens
Database: Harmonizome dataset CMAP Signatures of Differentially Expressed Genes for Small Molecules
Set type: small molecule perturbation
Association: gene-small molecule associations by differential expression of gene following small molecule perturbation
Measurement: gene expression by microarray

Increased expression (95):
- DENND3 (DENN domain containing 3)
- MAPT (microtubule associated protein tau)
- CDV3 (CDV3 homolog)
- CNOT8 (CCR4-NOT transcription complex subunit 8)
- TPM2 (tropomyosin 2)
- AMFR (autocrine motility factor receptor)
- PTPRE (protein tyrosine phosphatase receptor type E)
- OSR2 (odd-skipped related transciption factor 2)
- DNAJB9 (DnaJ heat shock protein family (Hsp40) member B9)
- GOLGA2 (golgin A2)
- ALDH4A1 (aldehyde dehydrogenase 4 family member A1)
- HOMER3 (homer scaffold protein 3)
- DNMT3A (DNA methyltransferase 3 alpha)
- ATOSB (atos homolog B)
- GRSF1 (G-rich RNA sequence binding factor 1)
- IFI6 (interferon alpha inducible protein 6)
- MNX1 (motor neuron and pancreas homeobox 1)
- PI4K2A (phosphatidylinositol 4-kinase type 2 alpha)
- USP20 (ubiquitin specific peptidase 20)
- ARHGEF11 (Rho guanine nucleotide exchange factor 11)
- ANXA10 (annexin A10)
- COL5A1 (collagen type V alpha 1 chain)
- EFEMP1 (EGF-like fibulin extracellular matrix protein 1)
- ELOVL5 (ELOVL fatty acid elongase 5)
- LMF1 (lipase maturation factor 1)
- DNAL4 (dynein axonemal light chain 4)
- RRN3P1 (RRN3 pseudogene 1)
- SLC2A8 (solute carrier family 2 member 8)
- CD68 (CD68 molecule)
- PLCD1 (phospholipase C delta 1)
- FXYD3 (FXYD domain containing ion transport regulator 3)
- ASH1L (ASH1 like histone lysine methyltransferase)
- H2AX (H2A.X variant histone)
- USP48 (ubiquitin specific peptidase 48)
- CDKN1C (cyclin dependent kinase inhibitor 1C)
- NABP1 (nucleic acid binding protein 1)
- ZNF84 (zinc finger protein 84)
- RNF41 (ring finger protein 41)
- TTF2 (transcription termination factor 2)
- MYLK (myosin light chain kinase)
- ST20 (suppressor of tumorigenicity 20)
- SCAPER (S-phase cyclin A associated protein in the ER)
- DFFB (DNA fragmentation factor subunit beta)
- IREB2 (iron responsive element binding protein 2)
- PTP4A3 (protein tyrosine phosphatase 4A3)
- SMARCD3 (SWI/SNF related BAF chromatin remodeling complex subunit D3)
- GABPA (GA binding protein transcription factor subunit alpha)
- PLEKHO1 (pleckstrin homology domain containing O1)
- FARP1 (FERM, ARH/RhoGEF and pleckstrin domain protein 1)
- ZNF442 (zinc finger protein 442)
- SLC48A1 (solute carrier family 48 member 1)
- TBC1D30 (TBC1 domain family member 30)
- PIGO (phosphatidylinositol glycan anchor biosynthesis class O)
- EPM2A (EPM2A glucan phosphatase, laforin)
- ELOVL4 (ELOVL fatty acid elongase 4)
- BBS7 (Bardet-Biedl syndrome 7)
- PBLD (phenazine biosynthesis like protein domain containing)
- GUF1 (GTP binding elongation factor GUF1)
- SEC24D (SEC24 homolog D, COPII component)
- RAD51B (RAD51 paralog B)
- RAB11B (RAB11B, member RAS oncogene family)
- PLCB1 (phospholipase C beta 1)
- SEMA3F (semaphorin 3F)
- LRP3 (LDL receptor related protein 3)
- TANK (TRAF family member associated NFKB activator)
- H2AC14 (H2A clustered histone 14)
- RPS9 (ribosomal protein S9)
- PDGFB (platelet derived growth factor subunit B)
- AKAP13 (A-kinase anchoring protein 13)
- AHCYL2 (adenosylhomocysteinase like 2)
- NALF1 (NALCN channel auxiliary factor 1)
- TUBA3C (tubulin alpha 3c)
- ZBTB3 (zinc finger and BTB domain containing 3)
- PRKAR2A (protein kinase cAMP-dependent type II regulatory subunit alpha)
- SPG21 (SPG21 abhydrolase domain containing, maspardin)
- DNAJC8 (DnaJ heat shock protein family (Hsp40) member C8)
- GCAT (glycine C-acetyltransferase)
- XRCC4 (X-ray repair cross complementing 4)
- RBL2 (RB transcriptional corepressor like 2)
- FKBP8 (FKBP prolyl isomerase 8)
- ZNF468 (zinc finger protein 468)
- WHR1 (winged helix repair factor 1)
- GRAMD4 (GRAM domain containing 4)
- SMPDL3B (sphingomyelin phosphodiesterase acid like 3B)
- PIBF1 (progesterone immunomodulatory binding factor 1)
- UBOX5 (U-box domain containing 5)
- KRIT1 (KRIT1 ankyrin repeat containing)
- MED1 (mediator complex subunit 1)
- OGA (O-GlcNAcase)
- CREB3L1 (cAMP responsive element binding protein 3 like 1)
- DNAJC24 (DnaJ heat shock protein family (Hsp40) member C24)
- PPP2R5B (protein phosphatase 2 regulatory subunit B'beta)
- USP19 (ubiquitin specific peptidase 19)
- RARG (retinoic acid receptor gamma)
- NPC1 (NPC intracellular cholesterol transporter 1)

Decreased expression (100):
ABCG4, ADAP2, AGO4, AP4M1, ARMC6, BFSP1, BTBD18, C1S, CD82, CDK3, CEP41, CHRM5, CLDN17, CLDN7, CLDN9, CNTLN, COBL, CRYGC, CXCL3, DGKB, DLK2, DNAJC28, EPB41L5, ERCC8, ETV6,
FAM120C, FCGR2A, FRMD8, GLB1L, GNA14, GNG7, GPRIN2, GSTCD, H3C8, HDAC11, HIRA, HMOX1, HNRNPA3P1, HSF2BP, ID2B, IGFLR1, IL22RA1, INO80D, IQSEC2, KCNMB3, KLHL25, KLHL28, LMTK2, LRRC17, MICOS10P1,
MOCS3, MOXD1, MUC3A, NME5, NRTN, NUDT13, OCLM, OPA3, OSMR, PDE12, POLR1E, PRB3, PTPRU, RBFOX1, RCL1, RIGI, RIN1, RNF19A, SAYSD1, SCAI, SCN10A, SETD6, SLC30A4, SLC46A3, SLC9A5,
SPIDR, SPSB1, STAB2, SULT1B1, TAF13, TBC1D8B, TCTN2, TIMM22, TMEM59L, TNKS2, TNNT2, TOP6BL, TRAIP, TRIM25, TSNAXIP1, TSPAN31, UGT8, WDR33, ZNF219, ZNF35, ZNF391, ZNF667, ZNF668, ZNF74, ZNF747
